Organism: Homo sapiens
Source: Harmonizome dataset LINCS L1000 CMAP Chemical Perturbation Consensus Signatures
Set type: small molecule perturbation
Association: gene-small molecule associations by differential expression of gene following small molecule perturbation
Measurement: gene expression by L1000 assay

Increased expression (195):
CLASP2 RNASEH2B CDK8 DNAJC12 CPB1 CCR5 DEPDC1 SP4 BCKDHB SLC14A1 PSRC1 ZBED8 STX8 PSMB9 HMGN4 PTPN22 GZMA TAS2R4 DSCC1 TRMT1L ZMYM6 ITGA8 GNG10 CCL8 CD53
TCEAL1 TFEC LDLRAD4 METTL4 PLEKHF1 FPGT ZNF248 IFIT5 RAG1 GZMK TRAT1 CXCL13 SMC5 CHUK RMI1 APIP IGFBP7 ZMYM4 SAMSN1 IFNG RANBP6 TMEM80 TRAPPC13 CEP70 HTR2C
CEP295 HLA-DRB6 SLF2 C1orf54 HERC3 VCAM1 AKAP5 DNAJB14 TEAD1 NKG7 TRIAP1 RRAGB MRAP RBL1 DHRS7B GLOD4 PPFIBP1 GLMN TUBD1 TRIM13 PCP4 ENPP4 EOGT NSL1 SKP1
CCDC25 C9orf40 CXCL11 GSTCD ARB2A CDC7 ACTR8 RNLS NCF4 LATS1 PRPF38B ACTR6 UPK1A TMEM131L XAF1 ZNF257 MAPK9 APPL1 RSAD2 GZMB AIMP1 MAP3K7 CLCN5 FYB1 TRPC3
SPRYD7 CRTAC1 POU4F2 ZMYM1 TRIM23 PLGRKT ABHD18 LRRC40 GRIA4 ABHD10 ZNF415 LIFR VDAC3 BNIP3 RLIG1 POLE3 TMEM14A MILR1 HMGN3 ITGB3BP STAC PTTG3P EXOG KLHL29 OPA1
PUS7L MAGOHB MTMR6 SOCS5 BMI1 RAG2 NDUFAF7 ATP5MJ MPHOSPH9 UFL1 RGS9 KIF20B EFHC2 CXCR6 TCP10L PDLIM3 ARL6IP5 NHLRC2 FAM114A2 COX16 SPACA1 MIS18BP1 NAT1 MEAF6 CD84
KPNA3 SNX4 SLC25A12 STXBP3 ZCCHC4 MID1 HSD17B11 HCLS1 PSTPIP2 ENPP1 PDE6B UBE2N PFN2 CKS2 PTGDR UNC5C TRAPPC3 COPS4 AKAP7 PDSS2 VRK1 SNRPN COX7A2L EIF4E RERGL
RNF125 NEK1 TMEM165 CDK1 ITGA1 COMMD8 PIGK CCL5 ZNF45 RAB27A AURKA RB1 CCDC69 TAS2R9 NOL11 TMEM209 SHQ1 FUBP3 IL2RB ZFYVE16

Decreased expression (203):
SOX4, SPTBN2, ADGRG1, DBNDD1, ARID5B, KLF6, MARK2, SPTLC2, INF2, SBF1, MYBL2, PLK3, TSC22D3, LDLR, MYO1E, LSR, CTSD, ZBTB7B, IL22RA1, TMEM151B, RGS6, NOS1AP, TOP6BL, CLIP3, PLCG1,
ARHGEF16, KIAA0513, NPIPA1, SLC3A2, ARHGEF11, CEBPB, NEDD9, SNED1, NINJ1, PRKD2, PTOV1, ETS2, PLEC, GMPPA, EPS8L3, ITGB5, MICALL1, RGCC, SERPINE1, GAL3ST1, BICRA, CLC, PLEKHM2, HKDC1, IRS2,
SGK2, PCIF1, DHX34, SETD5, BHLHE40, COL17A1, GSTM2, MCL1, STRN4, CDK2AP2, HSP90B2P, DGAT1, HSPA6, HDLBP, HNRNPDL, CNOT3, NBEAL2, FXYD2, PMEPA1, PDIA5, HSP90B1, HERPUD1, GORASP2, MDH2, TICAM1,
ATP2B2, TLE3, SLIT1, MRTFA, NCOR2, SLC1A4, MNMIP1, ELAVL1, PELI1, ACVR1B, DNM1, NUDC, FLNB, SH3BP2, HYOU1, LILRB1, ABLIM1, CDV3, EDN1, CCT5, UBAP2L, DNAJB2, CBR1, BAZ2A, SIN3B,
RHBDF2, PPP2R1A, GAS7, PKD1P1, AACS, ADAP1, MYO1A, HMGA1, ABHD4, CUX1, KIF13B, TMEFF1, RPS27, MLEC, TSEN34, SMG9, KLF4, CLTB, SREBF2, KLK10, UCHL1, ITGB3, KDM4B, SPMAP2, MEX3D,
OR7E14P, LSM14B, CLN6, MBOAT7, SMG5, ATP13A2, PDGFB, PRKCD, KCNK7, ABCC1, R3HDM4, SEMA3C, EPHB6, EEIG1, DUSP8, DPP3, SLC8B1, TM4SF5, KLF3, STK25, MED9, TMEM164, PYGB, LRRC8E, TMEM8B,
PRR36, MAPK3, FARP2, CHMP2A, CIC, MYO15B, MAPRE2, U2AF2, MPZ, KMT2A, DNAJA4, SLC35C1, PPP1R15A, SH3BP5, SLC15A3, NT5DC2, KDELR1, PEX2, SYN1, IMPA2, TBC1D22A, C5AR1, DTX2, RUFY2, BTG1,
ENTPD6, SOX2, PPDPF, CRTC1, CACNB3, NUDT9, RBMS1, SLC38A1, VEGFB, CAPNS1, KDM2A, BMP6, PICK1, WIZ, CRYBA4, LAMA3, MGLL, LRFN3, GNB2, LILRB3, CHST3, PSMD1, GSTM1, STX1A, MALL,
PRSS3, ACTN4, SLC7A7

Set: BRD-K52595962
